GSE153871 0 V 3 CYTARABINE HUMAN
Homo sapiens, Enrichr library RummaGEO DrugPerturbations 2025

Study: GSE153871
Set type: genes differentially expressed after treatment with a drug or compound
Resource: https://rummageo.com/

Up-regulated or higher (556):
MOXD1, TAFA2, PRKD2, PARP10, SCN3B, TMEM63B, SMPD1, RNF43, SYTL2, MOGAT3, LYPD5, FLG, SHF, TEX9, ACADL, ADAMTS7, CDH24, NEURL1B, ANKRD1, SLC25A27, ACTBL2, SSC4D, CCDC148, MMP14, TMEM156,
STBD1, LPAR5, FBLIM1, CCND3, INPPL1, HOGA1, HMOX1, MLC1, NIPSNAP1, ITGAX, EPB41L4A, TRANK1, CFAP58, KLHDC7A, DRAXIN, NPTXR, LYPD6, RASA4B, PGF, HS6ST2, CHST11, MEGF9, NDRG4, TTC39B, CHRM4,
RND2, NINJ1, PRSS16, KRTAP2-3, CHST6, FZD4, TJP3, ACBD7, PHETA1, KCTD4, IGLON5, EHHADH, SUGCT, MORC4, PGPEP1, SAMHD1, DCLK1, CCDC136, NPRL2, TSPAN9, ZNF260, DDR1, REEP2, SLAMF7, CORO1A,
GKN1, NANOS1, MOB3B, PRAMEF12, MMP19, PITPNM1, SCARB2, SIDT2, CD82, GPR3, FOXO6, ADCY1, ITGA7, MCAM, SBK1, STARD10, SLC44A3, DNAJC18, KCNK3, VPS37D, P3H2, NKD1, DMBT1, SARDH, DDB2,
HDAC11, CA2, PLIN4, SH3BP1, GSN, CORIN, UBE2QL1, GREB1, KITLG, PLIN2, RRAGD, LMNB2, PXDN, DOK5, GPRC5C, SLC16A12, CSDC2, ACHE, ATP13A2, GM2A, RAB15, MDGA1, PGCKA1, PTGFR, F5,
MANBA, VANGL2, TCAF1, FGFR3, DNM1, GPR137C, IL2RB, ARPIN-AP3S2, CYRIA, SEPTIN8, LAMA5, SEPTIN5, CAMSAP3, ACSF2, SEL1L3, NUP210, KCNH2, MAMDC2, PTPN5, EVI5L, LRRC20, PLXNB3, CDPF1, CHD6, SLC40A1,
NMNAT2, MRGPRE, MGAM, DACT3, NXPH3, F2RL2, RWDD2A, TNIK, ACSS3, SPTB, NEDD9, NTN4, UNC13D, SLC5A5, P4HA1, AREG, TLE2, DTX1, ADA, ABCA7, RTL5, KCNA2, PGAP1, TUBB4A, PSTPIP2,
DTX4, PRAG1, CMTM4, SCGB1D1, PKHD1, CSF2RA, MATCAP2, PLEKHA4, STIM1, CFAP251, TMEM98, TRO, BLVRA, DNAH10, CCPG1, CLIP3, CA12, LTBP1, SEC14L2, SLC16A2, BRI3BP, CACNA1C, CXCL16, AGAP2, SLC12A8,
GCH1, NOTCH3, CERS6, BABAM2, BCL2L1, NCKAP5, MAPK9, PYGL, TMEM40, CHST1, HEPHL1, NRXN2, SLC7A8, ADAMTS2, ALDH1L2, PCDHA4, PNKD, PPP1R16B, MNS1, RIMBP3, DNAJC22, TIMP2, GPRC5B, BTG2, MMP3,
CD47, CDCP1, MATN2, SDC1, PLEKHA6, LANCL1, SDK2, AK3, SH3PXD2B, TUBB2B, CLDN23, ATP2B4, NES, SLC35G2, STON2, FAM131A, SV2B, MLLT11, ANKRD6, MYRF, BDKRB2, OSTM1, FDXR, SLC25A29, IGSF9B,
FUCA1, MMP15, PLIN5, LAMP3, LAMB1, MOSPD1, KLF9, RRM2B, RIMS3, CADM1, RAB3B, ITIH5, TMED8, TSPAN11, CXADR, PDK4, ATOSB, PADI4, PLEKHB1, SDC3, MYCT1, CRACD, SEPTIN6, AIG1, GALNT5,
EBI3, ELOVL7, DYNLT3, INSYN1, HPSE, HR, ASAP3, TSPAN33, C1QL4, PPM1H, ZNF385A, GDF15, SYNGR1, MCF2L, TUBA3C, CRYAB, ABCD1, TGFA, PAPPA2, NCAPG, PLEKHH2, ITGB4, ENO2, LMTK3, PDE3A,
CRYBG2, RASSF4, TMEM106C, GPR153, ARVCF, CHRNA3, NBEAL2, ARMCX2, LRRC1, KCNQ3, ZSWIM8, GALNT17, DHRS13, ORAI3, GYG2, PTK7, IL24, CLSTN3, ASTN2, BLVRB, VWA5A, ILDR2, ADCY6, FIBCD1, PBXIP1,
AFF3, AIF1L, LGR4, ABCA13, TFEC, THY1, GAS7, LRRC4B, PARD6G, SLC30A3, EFNB3, CACNA1H, C1D, MELTF, ADCY5, CLSTN2, COL11A1, TEP1, HS1BP3, JUP, ARL14EPL, ZFYVE1, SH3PXD2A, CD163L1, KLF18,
SHANK3, ANKRD9, TSHZ2, PRKCA, TM7SF3, CDK18, VWA5B2, LIMCH1, KIF5C, FAM8A1, CIB2, NHLH2, SCN4B, MAFA, ABHD8, BAIAP3, RBPMS2, C2CD4C, GALNT18, SLC29A4, PPP2R5B, CDC42BPG, USH1C, C1RL, CDK5R2,
NRCAM, ADGRA2, CSPG4, INPP5D, CD79B, SHC2, AASS, DGAT2, CACNA1A, TSPAN1, SEMA4G, COL18A1, MUC3B, TRPV4, SHANK1, COL4A4, MAGEL2, UNC13A, CARNS1, NIPAL4, ACSS2, RASD2, SIRT2, CASTOR2, CHPF,
SLC48A1, YPEL2, ARHGEF3, TMOD2, PAPSS2, CYP2J2, ARHGAP9, CHEK2, APOBEC3C, GLIPR2, KLHDC8B, CASKIN1, TUBA1A, MARCO, USP11, FAM13C, LRP10, PNMA2, PRKCH, MRC2, FAM171A2, TOM1L2, SUN3, INSL4, MINDY4,
COL22A1, NCAM1, MIMS2, SERINC2, SAMD12, EPHB3, COL17A1, HECA, SLC26A7, RAB6B, REEP6, ADGRB2, LRRC75A, PLCD1, FBXL16, FRRS1L, ADCYAP1R1, KIAA0513, PITPNM3, SYT8, PSMB9, SLC22A17, PGM5, LRATD1, FRAS1,
P4HTM, WLS, SRCIN1, STMN3, ABCG1, SEMA3F, BMP7, TRIM62, PCYOX1, GDAP1, CNTN4, MAP4K2, DOCK4, FLYWCH1, MARCHF2, SORBS1, LOXL2, CADM3, TTYH3, SYT9, CMBL, DNAH2, TENT5C, PDZD4, COL21A1,
MYLK, NLRP10, PALM, CUL9, DNAJC6, TUB, ALOX5, STX16, IRAG2, MAP7, ROPN1B, MPP3, QPRT, MAN1C1, SYT16, PADI3, IL11, CDH11, TMEM54, CMTM1, SYTL5, OGDHL, SEMA3G, NDRG2, DNAAF3,
TMEM255A, ADD3, INKA2, KIAA1614, OTULINL, SLC37A1, SLC18A2, SPTSSB, MPP2, DIPK1B, SLC2A3, UBE2L6, PLCXD2, PPL, SLFN5, SLC52A1, TP53I11, XDH, SNRPN, ABLIM3, ARHGEF16, GPR155, PIK3AP1, DOK4, COL9A2,
SLC2A12, LGALS7B, TP53INP2, SRPX2, CSMD3, TSPAN10, DBNDD1, GLCCI1, KIRREL2, PDZD7, KDM4B, LPXN, SLC8A2, PDE1C, TMEM63A, NXPH4, CDR2L, DGKA, KIF3C, KYNU, GNA15, SPOCK1, PTPRH, NATD1, MYO7A,
ZCCHC24, INPP5J, SORT1, GPSM1, SLC27A2, SV2A

Down-regulated or lower (937):
MT2A, EIF5AL1, EIF4E, TRAP1, CTDP1, PTX3, SNRPB2, HNRNPA1, PSMA7, PSMA6, HNRNPAB, MON1A, CAPN2, CDK16, NARS2, HSPA9, NFYA, MRPS18B, TRA2A, RFWD3, ENOPH1, GPATCH1, NUP93, LDHA, LAP3,
CDC42EP1, SYNCRIP, ENO1, CASC3, NOL6, TUBGCP3, UBE2E2, BOD1, CCDC86, LYAR, STARD7, MANBAL, SF3B3, API5, MYC, NOC2L, EIF4B, RBM26, YJU2, ACTR5, ATAD3B, TDP1, PUF60, ZNF574, CPSF1,
RASA3, RRP12, NOP14, AIMP2, SFPQ, RELA, LOC112694756, PSMD14, PAK1IP1, RPL12, CHORDC1, NUDC, NOP58, SYDE1, PWP1, SNU13, DIMT1, WDR5, SURF6, LRRC4C, HSF1, SHMT2, GRWD1, DNAJC2, VDAC1,
SFMBT1, WDR6, DUT, EIF3D, DNMT1, TNNC1, USP21, PPT1, MCM5, KHSRP, IPO4, SMARCD1, SERBP1, TFPI, TTLL12, PSME3, ALG1, SF3B5, TARDBP, NOP2, POLR3B, PTCD3, RPIA, MPHOSPH10, HNRNPR,
EIF3B, BLMH, LRIG3, CDCA4, DDX39A, SLC7A6, AASDHPPT, HSPBP1, GPATCH4, ATF5, RNASEH1, CTU2, TXNL1, CSDE1, NPM1, NUP50, MARS2, FRMD6, PPA1, WDR75, INHBA, EFTUD2, FPGS, PSMF1, RAD23B,
MTHFD1L, PEX5, KAT6B, RCL1, MAF1, CS, MRPL15, FJX1, PHF19, EXOSC3, NOL7, YWHAQ, AATF, FARSA, MRPL12, CRTC1, BCS1L, PELP1, PNPT1, WDR18, UBA2, TATDN1, ZC3H18, SFSWAP, NACA,
LDLR, CNOT7, CENPB, EMC8, MYBBP1A, BAG6, FUNDC2, NCOA5, NUP107, HSP90AB1, SRFBP1, DNAJC11, MRPL9, FTSJ1, SSB, MDH2, MACROH2A1, POLR3E, SLC3A2, TGM2, WDR43, UBE2V2, CSNK2A2, HNRNPA0, TCF7L1,
SNRPB, CCAR2, CREBBP, DHX34, PMM2, FOXJ3, MED16, EXOSC5, LARP1, KAT7, SF3B1, ELP3, CCT4, CNN3, HNRNPM, RRP36, SRRT, CCT5, MCM6, SLTM, SLC4A2, NLRP2B, RAB2A, NAP1L1, PSMC4,
UBE2R2, RBM28, PSMD3, PFAS, RPF2, CDV3, NFKB1, KEAP1, DNAJC5, ARFGAP2, SAFB, BIRC5, DDX1, KIFC3, PDCD11, PTRHD1, SNRPD2, RBM15B, WDR77, NCLN, PPP2R3C, ZFP36L1, MRPS7, MAPRE1, LSM14A,
MAZ, ZNF146, SF1, RTN4, ZNF207, ARMC5, MAP3K14, MTREX, KPNB1, BCAP31, RCE1, CNBP, DDX56, C8orf33, WBP11, PPIF, TFB2M, CCDC137, QTRT1, PPP1CA, MTIF2, PSMG2, SRMS, PRPF19, SEH1L,
PDSS1, UBP1, PAICS, TRAF1, PRELID1, GLRX5, TGIF2, MCMBP, C1QBP, ELAVL1, EIF6, TARS1, FUS, DDX19A, KIF23, AURKAIP1, MAGEA4, APEX1, RPUSD4, RPL7A, EEF2KMT, UBE2L3, ACTR3, LTBP3, RBM3,
IMP4, NUCKS1, CBLL1, ACY1, NF2, EIF3E, TRUB2, ILK, ETS1, GRPEL1, MSRB3, PPP1R8, MCRS1, MRPL4, CIZ1, ACTN4, DHX38, DHRS2, MRPS35, TRMU, PRMT5, COX10, UBAC2, ERLIN1, PABPC1,
RXYLT1, PRMT3, RNF220, EZR, NOP56, COMMD3-BMI1, HUS1, COMMD10, MCM3, DPH2, POLR1D, DHX30, POLR1E, GTF3C2, LANCL2, DCAF13, PTGES2, TRA2B, PEA15, ARMC6, RBM25, PRPF3, DCAF1, CENPO, EIF4A1,
EIF2B5, PITRM1, WDR74, SACK1D, SMIM12, XAB2, PHB2, ALKBH8, TPM1, RCC2, FUT8, ARFRP1, NOL11, MAGEA6, ARAF, SSNA1, HMGB1, TXNDC5, NFYC, PHRF1, HCFC1, TLNRD1, TRIM28, ISG20L2, TAGLN,
CCT3, ILF2, UBAP2, METTL1, SLC16A1, ALYREF, PTK2, PKM, TWNK, SRSF3, PPP4C, VCP, NIP7, BYSL, NSFL1C, PUM3, ERBIN, WDR12, ATRIP, PCBP1, INTS15, QRICH1, PQBP1, FLNA, SEPHS1,
ANXA7, MID1IP1, HNRNPK, CNDP2, BCLAF1, UBA1, ZZZ3, B4GALT2, KHDRBS1, PTPN2, NAT10, PMEPA1, TAGLN2, YDJC, STOML2, RAD23A, TPM3, UQCRFS1, PEMT, MRPS2, NAF1, PUS7, RPL15, FAAP100, PNO1,
PRCC, TFRC, SCD, RUNX1, SQLE, DPP3, SF3A3, SCO2, DDX54, CAPN15, UBE2D3, BZW2, RPS27A, ZNF598, MARK3, PMPCA, EPC2, POLR1A, MED26, NOLC1, MRPS34, NELFB, TRMT6, TOP1MT, SRSF2,
GATAD2A, POLR1G, UBC, ZFR, USP5, ALDH18A1, CRCP, CHRAC1, UNG, SLC35H1, SETD5, SMC1A, CERS2, USP39, KARS1, UHRF1, NMT1, WDR33, NEDD4, BAG1, PRMT1, DNAAF2, TOMM22, NOB1, KPNA4,
PPP1CC, EIF3J, CTDSP1, RPL18, TKT, CMSS1, XRN2, HNRNPH1, LRRFIP1, CYRIB, BCCIP, UTP14A, SMIM44, SLC1A5, SLC2A1, PRMT6, NIFK, HOOK2, FTSJ3, RAB1B, POM121, EIF2B3, PES1, DNAJC7, TIMM44,
COPZ1, CTCF, TRAPPC10, SEC13, UBIAD1, POLD2, SAFB2, TRMO, DDX39B, HIRA, RUVBL1, INO80, TXNL4B, MIDEAS, MRFAP1, BRD4, RBMX, PSMD7, U2AF2, DDX3X, PSMC6, HRNR, PGK1, RELB, UTP18,
CHCHD3, SRSF1, OSGEP, DDX23, RPL34, SF3B2, MCTS1, TLCD1, NUP88, ZC3H3, KIF20A, PITPNB, TOMM40, BIRC3, THOC5, ACTN1, RCC1, MT1E, SRSF6, FAM120A, AMPD2, SUMO2, ATXN2L, RXRB, AK2,
PAFAH1B1, RAB34, WDR46, CLPTM1L, H2AZ2, LRFN4, AFG3L2, SUV39H1, NOC4L, SPPL2A, ZYX, SH3GL1, BOP1, DDX18, CPSF6, MRPL20, MRPL21, PTBP1, MRPL11, UTP15, G3BP1, CCAR1, THOC6, TP53, CCT6A,
URB2, BCAR1, ACTG1, TFAP4, HGH1, RAB7A, PSMD8, PHB1, XPOT, DARS1, SSRP1, NOG, SMU1, ARF1, FUBP1, TRMT61A, PARP1, TUBA1B, TTC27, RPL4, GTPBP6, ZNF22, ZC3H15, GUK1, UBAP2L,
SLCO4A1, DHODH, HMGCS1, PSMB6, POLDIP3, BRIX1, EIF3G, QRSL1, TYW3, SURF2, XRCC6, ATP5F1B, DHX33, LSG1, TRIO, SRF, UBTF, RPS12, YWHAZ, CELF1, SEPTIN7, EWSR1, DCTN4, ADRM1, PSMD13,
MTPAP, NME7, R3HDM1, MAMLD1, DDX51, ASPSCR1, SYMPK, SRP68, MED22, RNF126, PPP2R1A, NDC1, RNPS1, HNRNPA2B1, HDGF, ANAPC15, WDR3, MTHFD2, TBL3, EP300, FASTKD2, CHEK1, TCP1, MRPL3, TRIM27,
PUS1, MEPCE, LBR, EIF4E2, PLK1, LMNB1, SECISBP2, NUP188, SGTA, ATP5PB, CAV1, MCL1, SUB1, RAVER1, PARVA, NSD2, TK1, COA7, RPL6, DMAC2, RPL29, TCERG1, CLINT1, PEF1, ORC5,
RSL24D1, MAP2K3, DPP9, KLF16, BMS1, MAP3K4, TMEM250, SART1, ILF3, MSN, EBNA1BP2, DAZAP1, MAGEA12, AKT1S1, MCM7, LTV1, STAU1, SIAH1, MTRR, CLN6, POLR3D, ADAM9, TFAM, RALY, RNASE3,
CCDC47, RAN, AKAP1, RBM19, DHX15, KNOP1, BEND3, RPL19, PTMA, GTPBP4, IMMT, NONO, PIGW, SF3A1, WDR82, SMARCB1, CAP1, HNRNPC, LYRM4, HNRNPD, PTPN12, XPO1, ARHGAP11A, MMP9, DCUN1D5,
ANXA2, TBL1X, NUP35, PGAM5, RRP9, DNAJB12, ZFP36L2, POTEF, PSMD12, KAT5, E2F4, DCBLD1, NOL10, URI1, AURKA, ADI1, POMP, FASN, TMEM87A, CDK4, TAF5L, RPS24, PPP2CA, MRPL47, SAPCD2,
COL5A3, HNRNPU, SRRM1, TJP1, AKAP8, LDLRAD3, PSMB4, CCT8, PSMB3, HNRNPDL, MRPL1, CCDC59, XPO5, HNRNPF, COTL1, VIM, ITPK1, SAAL1, PCBP2, PSMD11, CCDC85C, MRPL24, PA2G4, CNOT3, SCFD2,
ELAC2, RBM10, ABCE1, GET3, MRPS23, SLC25A26, UTP4, ARHGDIA, ANP32E, TNPO2, SHLD2, CDC20, IFRD2, ADIPOR2, POM121C, UBE2E3, BCL7B, POLR3H, PYCR3, LARP4B, SZRD1, VKORC1L1, TMED1, NUP54, LAS1L,
PPAN-P2RY11, DNTTIP2, MRTO4, LMNB2, SUV39H2, PDCD2, DPEP3, ANP32B, ABCF1, TUBB6, YWHAE, H1-2, RRP15, USP32, MRRF, EMG1, JUN, KCTD15, CARD10, DKC1, ETS2, EIF4H, MED19, FOSL1, HNRNPUL1,
YRDC, MAP7D1, EFHD2, TIMM23, POLE3, H2BC12, NOP16, NOC3L, POLR2E, FAM168B, MLLT1, SMARCA4, RAB10, CWC22, HDAC7, TEAD4, REXO1, TANK, HDHD5, SLC5A6, MTFP1, PRPS1L1, PRPF38A, UAP1, ATP5F1A,
BRD2, H3-3B, CIAPIN1, EXOSC10, CCNJL, ADAMTS6, TENT5B, DNAAF5, TIMM13, WDR4, PPRC1, ASXL1, NOL8, CARM1, GADD45GIP1, RIOX2, GNL3L, COPS3, TMEM43, ZFP91, KLF6, NSUN2, RPS6KA4, HOXC8, USP36,
EIF2A, MRPL35, UBQLN1, YARS1, ANP32A, RBM14-RBM4, ENTR1, RSBN1L, OGFOD3, TXNRD2, RRS1, NXT1, COMMD5, SMYD5, CTPS1, ANKRD28, SLC35F2, EIF3A, MRPS18C, LMNA, SLC25A21, CCT2, NR1D1, THBS1, TSR1,
DHX9, SLC43A3, DUS3L, HSPD1, TPM4, AAR2, PABPC4, SCARB1, RIC8A, CLIC1, FARSB, NELFCD, ADSL, BACC1, SLC7A5, NLE1, INTS10, NLN, USP3, NNMT, UTP20, WDR1, EIF4A3, HMGN2, PTDSS1,
CLUH, VTA1, SH3RF3, TXNL4A, TUBA1C, SLX9, DHX37, UBE2O, SET, BZW1, DDX49, UCK2, LRPPRC, CHERP, HPS4, RHOA, METTL2A, SMYD2, CCNI, PSMB2, PAK4, YWHAB, SND1, GHITM, GFER,
XPO6, EIF3I, ECSIT, PPP6R1, IMPDH2, NHP2, THAP12, ZC3H7B, GAR1, H4C15, IMPDH1, VPS72
